Gene list: LJP006 PC3 24H-PI-103-0.37
Species: Homo sapiens
Database: Enrichr library LINCS L1000 Chem Pert
Set type: genes differentially expressed after treatment with a drug or compound
Resource: https://clue.io/

Up-regulated or higher (128):
- ABCA5 (ATP binding cassette subfamily A member 5)
- ABCG1 (ATP binding cassette subfamily G member 1)
- ADD3 (adducin 3)
- AGR2 (anterior gradient 2, protein disulphide isomerase family member)
- ALDH6A1 (aldehyde dehydrogenase 6 family member A1)
- ALDOB (aldolase, fructose-bisphosphate B)
- AMOTL2 (angiomotin like 2)
- ANK3 (ankyrin 3)
- ANXA4 (annexin A4)
- APOD (apolipoprotein D)
- ATF3 (activating transcription factor 3)
- ATP9A (ATPase phospholipid transporting 9A)
- BASP1 (brain abundant membrane attached signal protein 1)
- BEX4 (brain expressed X-linked 4)
- BHLHE41 (basic helix-loop-helix family member e41)
- BTG1 (BTG anti-proliferation factor 1)
- CCDC92 (coiled-coil domain containing 92)
- CCN1 (cellular communication network factor 1)
- CCN2 (cellular communication network factor 2)
- CD55 (CD55 molecule (Cromer blood group))
- CD59 (CD59 molecule (CD59 blood group))
- CDKN1B (cyclin dependent kinase inhibitor 1B)
- CEACAM6 (CEA cell adhesion molecule 6)
- CLIC5 (CLIC family member 5)
- CRIM1 (cysteine rich transmembrane BMP regulator 1)
- CSGALNACT1 (chondroitin sulfate N-acetylgalactosaminyltransferase 1)
- CYBRD1 (cytochrome b reductase 1)
- CYP1B1 (cytochrome P450 family 1 subfamily B member 1)
- DAB2 (DAB adaptor protein 2)
- DCN (decorin)
- DDAH1 (dimethylarginine dimethylaminohydrolase 1)
- DDX42 (DEAD-box helicase 42)
- DHRS3 (dehydrogenase/reductase 3)
- DLK1 (delta like non-canonical Notch ligand 1)
- DUSP4 (dual specificity phosphatase 4)
- EFNA1 (ephrin A1)
- EIF4A2 (eukaryotic translation initiation factor 4A2)
- EPAS1 (endothelial PAS domain protein 1)
- ERBB2 (erb-b2 receptor tyrosine kinase 2)
- F2RL1 (F2R like trypsin receptor 1)
- FABP4 (fatty acid binding protein 4)
- FEZ2 (fasciculation and elongation protein zeta 2)
- FGFR2 (fibroblast growth factor receptor 2)
- FNBP1 (formin binding protein 1)
- GABARAPL1 (GABA type A receptor associated protein like 1)
- GADD45B (growth arrest and DNA damage inducible beta)
- GPNMB (glycoprotein nmb)
- GPR137B (G protein-coupled receptor 137B)
- GPX3 (glutathione peroxidase 3)
- GRAMD1C (GRAM domain containing 1C)
- GSDMB (gasdermin B)
- GSN (gelsolin)
- H1-2 (H1.2 linker histone, cluster member)
- H2AC6 (H2A clustered histone 6)
- H2BC5 (H2B clustered histone 5)
- HBP1 (HMG-box transcription factor 1)
- HGSNAT (heparan-alpha-glucosaminide N-acetyltransferase)
- HLA-DQA1 (major histocompatibility complex, class II, DQ alpha 1)
- HLA-E (major histocompatibility complex, class I, E)
- HSD17B11 (hydroxysteroid 17-beta dehydrogenase 11)
- IFI27 (interferon alpha inducible protein 27)
- IFITM1 (interferon induced transmembrane protein 1)
- IGBP1 (immunoglobulin binding protein 1)
- IGF1R (insulin like growth factor 1 receptor)
- IGF2BP3 (insulin like growth factor 2 mRNA binding protein 3)
- IGFBP7 (insulin like growth factor binding protein 7)
- IRS1 (insulin receptor substrate 1)
- IRS2 (insulin receptor substrate 2)
- ITGB5 (integrin subunit beta 5)
- KIZ (kizuna centrosomal protein)
- KRT19 (keratin 19)
- LGALS3 (galectin 3)
- LGALS3BP (galectin 3 binding protein)
- LGALS8 (galectin 8)
- MACROH2A1 (macroH2A.1 histone)
- MAFF (MAF bZIP transcription factor F)
- MAN1C1 (mannosidase alpha class 1C member 1)
- MAOA (monoamine oxidase A)
- MARCHF6 (membrane associated ring-CH-type finger 6)
- MCOLN1 (mucolipin TRP cation channel 1)
- MET (MET proto-oncogene, receptor tyrosine kinase)
- MGLL (monoglyceride lipase)
- MVP (major vault protein)
- NEAT1 (nuclear paraspeckle assembly transcript 1)
- NET1 (neuroepithelial cell transforming 1)
- NOP53 (NOP53 ribosome biogenesis factor)
- NT5E (5'-nucleotidase ecto)
- OGT (O-linked N-acetylglucosamine (GlcNAc) transferase)
- OSBPL1A (oxysterol binding protein like 1A)
- PAPSS2 (3'-phosphoadenosine 5'-phosphosulfate synthase 2)
- PBLD (phenazine biosynthesis like protein domain containing)
- PBXIP1 (PBX homeobox interacting protein 1)
- PCK1 (phosphoenolpyruvate carboxykinase 1)
- PDCD4 (programmed cell death 4)
- PDLIM5 (PDZ and LIM domain 5)
- POLD4 (DNA polymerase delta 4, accessory subunit)
- PRNP (prion protein (Kanno blood group))
- PRSS23 (serine protease 23)
- PRUNE2 (prune homolog 2 with BCH domain)
- RABAC1 (Rab acceptor 1)
- RARRES1 (retinoic acid receptor responder 1)
- RGS5 (regulator of G protein signaling 5)
- RTN2 (reticulon 2)
- S100P (S100 calcium binding protein P)
- SAT1 (spermidine/spermine N1-acetyltransferase 1)
- SATB1 (SATB homeobox 1)
- SERPINE1 (serpin family E member 1)
- SGK1 (serum/glucocorticoid regulated kinase 1)
- SH3BGRL (SH3 domain binding glutamate rich protein like)
- SIK1 (salt inducible kinase 1)
- SLC1A1 (solute carrier family 1 member 1)
- SLC27A2 (solute carrier family 27 member 2)
- SLC2A10 (solute carrier family 2 member 10)
- SMAD3 (SMAD family member 3)
- SRGN (serglycin)
- ST6GALNAC2 (ST6 N-acetylgalactosaminide alpha-2,6-sialyltransferase 2)
- SYNM (synemin)
- TACSTD2 (tumor associated calcium signal transducer 2)
- TFPI (tissue factor pathway inhibitor)
- TIMP3 (TIMP metallopeptidase inhibitor 3)
- TNFRSF21 (TNF receptor superfamily member 21)
- TOX (thymocyte selection associated high mobility group box)
- TPP1 (tripeptidyl peptidase 1)
- TSPAN1 (tetraspanin 1)
- TUBA1A (tubulin alpha 1a)
- TXNIP (thioredoxin interacting protein)
- VNN1 (vanin 1)
- YPEL5 (yippee like 5)

Down-regulated or lower (63):
PAICS ELOVL6 SNRNP25 S100A2 EMP2 RFC3 DTL H2AZ1 SLC25A15 GINS2 DCK UCHL1 VCAN P4HA2 GINS1 TUBG1 POLE2 TXNDC9 CYCS CENPU CDC25A DDIT4 YWHAE LMNB1 CYB5A
PCLAF MELK TYMS RAD51C FASN SCO2 EIF4E MAD2L1 MCM10 CDKN3 CA2 MYBL2 CDC6 VRK1 HSPA14 POLR3K CDC20 ATAD2 BNIP3 ALDOC RRM2 MCM6 TNC PLOD2 INSIG1
SESN1 CDC45 FEN1 MCM5 LMNB2 CDC7 MICAL2 CALB1 TFDP1 MCM3 IL13RA2 CSTA RHOB
